# FLT3 knockdown 96h MCF7

Organism: Homo sapiens
Source: Enrichr library L1000 Kinase and GPCR Perturbations
Set type: genes differentially expressed after knockdown, knockout, mutation or overexpression of the named gene
Resource: https://clue.io/

Up-regulated or higher (300):
EPB41L5, PLA2R1, PDHB, EPB41L4A, NDUFA5, RGL2, NSA2, H2BC13, LHCGR, B4GALNT1, SORBS1, PAX1, PPIA, RHOBTB2, ALDOA, ROGDI, RPL24, SMPX, CFLAR, GLUD2, HNRNPA1, PCDHGA1, GTPBP1, NALF2, ZNF148,
KIR2DS4, NYX, OR12D3, TAS2R4, ZFTA, MAST3, PATZ1, HACL2, SMIM7, GALNT7, RARB, DCAF11, CNOT4, KIR3DS1, RNF167, PREB, TAS2R1, TBCA, HERC2P3, ZNF286A, MNAT1, SLCO1C1, MAPT, RPL35A, LOC157562,
RAE1, RDH14, TNFAIP8, CYP11B2, HNF1A, ZNF695, SH3TC2, ZNF132, RPL10L, SP110, HKDC1, RPL11, RRAD, ZNF362, ZNF112, RPL28, LOC647070, CTAGE1, F2RL2, DNAAF8, MC2R, AZGP1, ROR2, CASP2, ARL2BP,
SBNO1, HBE1, CETN1, S100G, SRGAP3, IL22, OR11A1, CHRNA6, ARL4D, IL1RAPL2, KLHL35, PKNOX2, GABRR2, RPS27A, TRPV5, TSPAN2, DNAH2, BTRC, HS6ST1, H4C7, VAMP4, KIR2DL1, UFSP2, CREBZF, SEC16A,
ODR4, TLL2, TPT1, MEGF8, PCDHA2, DOK2, SYT12, TBX4, RPL3, POLR2A, ADRA2C, VPS50, ZC3H3, HBB, DRD5, RNF122, CILK1, GPD1, STX1A, PTPRG, IFT25, SND1, DNAAF1, BPNT2, CTDNEP1,
PDE12, MAPK8, BTBD18, ELOVL5, BICC1, GBX1, GNL2, SPTBN5, STXBP5L, SSTR3, AHI1, CHERP, PCDHB13, GOLGA8G, LOC257152, TMEM147, MAPK10, TRPC3, PAX7, OR1G1, NTRK3, LIPE, S1PR2, MOSPD2, GNAI1,
CLUL1, NRG2, NOX3, KRT19P2, ZNF239, ZNF235, CEACAM21, LIPA, CALML4, EDA, PDCD1, PPP4R4, MYO3A, ERICH1, PTENP1, GP6, TDRD3, KRT19, OR7A10, TEX15, PSMD9, LYPD3, KIR2DL5A, LCOR, CXCR2,
RGSL1, SCMH1, ZNF696, SCN10A, RBMS3, ACBD3, MAPKAPK5-AS1, IRF3, TGIF2, PROP1, RAN, ASCL3, TRIM45, NCR1, ZNF287, DDX23, MLH3, DLGAP1, SH3BP5, USP29, FAM76A, TMPRSS11D, ALX3, IL21, CIITA,
TRIL, RPL7, FMO6P, NAA40, FAM107A, IFNA21, MAP1LC3B, ARPIN, TRMU, HSPA1L, HP, NIPSNAP3B, CHODL, SLC2A4, PLAC1, FRMD8, AP5Z1, RPS14P3, PDCD6, CEBPZ, RBBP4, RPL10, OR1F2P, TUB, SPACA1,
ZNF586, HDLBP, SYNJ2BP, DENND1C, PGF, PARD6B, MPL, RASSF9, COX5B, HOXB1, HSD3B2, GRM4, KLHL20, ACLY, LHX2, KCND3, ESRRA, MCCC1, MED1, PDE4C, PPBPP2, CHAT, LOC100505870, OR7C2, CLXN,
IKZF2, BCL9, NR2E3, TAS2R14, HFE, CDADC1, MUS81, C2CD3, ACTR8, PVT1, RPL13A, TLE6, PKLR, STT3A, GKN1, KLK11, ZNF611, ADCYAP1R1, DIAPH2-AS1, COLQ, RBP4, LATS1, NPVF, DBT, MRPL52,
PPWD1, ARHGEF6, GCNT4, PDHX, G6PC2, MKRN3, B3GALT4, MC5R, IFNA10, FN3K, FAM106A, ZNF460, C8ORF60, LIMD1, TAS2R16, HDC, ENTREP2, EPS15L1, RPS2P45, CLDN18, VPS53, HOXD9, NOTCH1, RNF185, SH2D3C

Down-regulated or lower (300):
ACAD10 ACKR2 ACTR2 ACVR2B ADAMTSL2 ADGRB2 AGAP1 AK2 AKT1 ALOX12B ALPK3 AMBP AMELY ANGPTL2 ANKRD12 ANKRD28 ANKS1B AP3B2 ARC ARF1 ARF5 ARMC7 ARMC9 ARPP19 ASTN2
ATOH1 ATP6V0A1 AVL9 AVPR1A BTBD2 C11orf24 CABP2 CACNA1B CACNG1 CAD CAMTA1 CBX2 CCAR2 CD1A CD24 CDC42BPB CDKN2A-AS1 CEMP1 CFL1 CHD8 CLASP2 CLDN11 CLN8 CLTC CNGB1
COG2 COL18A1 COL19A1 COPS5 COX11 CPLANE2 CPLX2 CRABP2 CROCC CRTAM CRYBG2 CRYGC CSDE1 CSPG4 CUL4B DCAF15 DDX43 DGCR5 DGKE DGKQ DSG1 DSG2 DYRK1A EEF1AKMT2 EMC3
ENTPD2 EVPL EXOC6B F12 F2 FAABTP FABP2 FBXO11 FCGR1A FGF23 FGF6 FKBP8 FNDC8 FOSL1 FOXJ3 GALR1 GART GLRA1 GNAT1 GP9 GPR50 GRIP1 GRM2 GTF3C5 GUCY1B2
GUCY2D HAAO HABP4 HCN4 HIVEP2 HOXA7 HOXB9 HOXC13 HTR4 IFNA16 IFNA2 IFNA4 IGLV6-57 ILK INPP1 INSL5 INSRR IRF2BP1 ITGB5 JAK3 KALRN KAT8 KCNB2 KCNK7 KDM1A
KLK15 KPNA4 L3MBTL1 LBR LBX1 LIMK1 LLGL1 LMO1 LOXL2 LPA LPAR2 LRRC75B MAGEB3 MALT1 MAPRE2 MASP1 MAST2 MBD3 MBL1P MCM3AP MCMBP MDH1 MGA MGAT2 MGAT4C
MIF MIS12 MLL4 MOB3B MROH9 MRPS2 MTA1 MTHFR MTMR4 MTNR1B MYO10 NCKIPSD NCOR1 NECTIN1 NEUROG2 NFKBIA NIN NKX2-8 NME1 NOL11 NOX1 NPAS2 NPHP1 NSUN7 NT5DC2
NUP153 OR3A2 OR5I1 OR7E24 OTUD7B PACC1 PATJ PAX3 PCCB PCDHA5 PCDHB17P PDC PDE11A PDE6G PDX1 PEF1 PGAP4 PHKA2 POLR2D POLR3F POU3F1 POU3F3 POU6F1 PPARA PPARD
PPP1R3A PPP2R5C PRMT8 PRSS50 PSEN1 PSMB9 PTPN1 RAD54L2 RBM26 RBPJL RGN RGR RNF11 RNF186 RNF208 RPL8 RPS28 RPS3A RRP8 RSPH6A RTEL1 S100A3 S100A5 SAMD4A SCFD1
SEPTIN8 SFMBT1 SGK2 SH3GL1 SLC18A1 SLC18A3 SLC25A16 SLC25A3 SLC26A6 SLC66A3 SLC7A11 SLC9A3 SLC9D1 SMC5 SMIM2 SMYD5 SNTA1 SORBS3 SOWAHC SOX1 SPTLC1 SRF SRM SRSF1 SSH1
ST8SIA2 STAMBPL1 STX2 SUPT4H1 SYNJ2 TARDBP TBC1D1 TBC1D13 TBL1Y TCEA1 TEDAR TEX261 TFR2 THNSL1 TLK1 TLK2 TMEM50A TMOD3 TNS4 TOR1A TRDMT1 TRIP12 TTC22 TTC38 TTC4
TTTY2 TUBB TUBG1 UBXN4 UBXN7 UNC45A UNC93A USP49 VENTXP1 VSX1 WDR4 WDR82 WNT6 WRAP53 ZBTB32 ZBTB33 ZBTB6 ZBTB7A ZFYVE21 ZMYM4 ZNF197 ZNF208 ZNF234 ZNF41 ZNF771
